# BRD-K64800655_PHA-793887_HME1_24_h_1.11_um

Organism: Homo sapiens
Source: Harmonizome dataset LINCS L1000 CMAP Signatures of Differentially Expressed Genes for Small Molecules
Set type: small molecule perturbation
Association: gene-small molecule associations by differential expression of gene following small molecule perturbation
Measurement: gene expression by L1000 assay

Increased expression (62):
- 1060P11.3
- ABCG2 (ATP binding cassette subfamily G member 2 (JR blood group))
- ACKR3 (atypical chemokine receptor 3)
- ADIRF (adipogenesis regulatory factor)
- ALDH1A1 (aldehyde dehydrogenase 1 family member A1)
- ARL4A (ARF like GTPase 4A)
- ATF3 (activating transcription factor 3)
- ATP1B3 (ATPase Na+/K+ transporting subunit beta 3)
- CD24 (CD24 molecule)
- CHPT1 (choline phosphotransferase 1)
- CIAO3 (cytosolic iron-sulfur assembly component 3)
- COL14A1 (collagen type XIV alpha 1 chain)
- CRIP1 (cysteine rich protein 1)
- CXCL2 (C-X-C motif chemokine ligand 2)
- CYP4B1 (cytochrome P450 family 4 subfamily B member 1)
- DHRS2 (dehydrogenase/reductase 2)
- DIO2 (iodothyronine deiodinase 2)
- E2F5 (E2F transcription factor 5)
- EDNRA (endothelin receptor type A)
- EFS (embryonal Fyn-associated substrate)
- FBLN1 (fibulin 1)
- FOLR1 (folate receptor alpha)
- GPM6A (glycoprotein M6A)
- GSTM3 (glutathione S-transferase mu 3)
- GSTP1 (glutathione S-transferase pi 1)
- H1-2 (H1.2 linker histone, cluster member)
- HAPLN1 (hyaluronan and proteoglycan link protein 1)
- HILPDA (hypoxia inducible lipid droplet associated)
- ICAM3 (intercellular adhesion molecule 3)
- ID3 (inhibitor of DNA binding 3)
- ITIH5 (inter-alpha-trypsin inhibitor heavy chain 5)
- KCNMA1 (potassium calcium-activated channel subfamily M alpha 1)
- MAGEA3 (MAGE family member A3)
- MAGEA6 (MAGE family member A6)
- MATN2 (matrilin 2)
- MICALL1 (MICAL like 1)
- MID1 (midline 1)
- MME (membrane metalloendopeptidase)
- MMP12 (matrix metallopeptidase 12)
- MXI1 (MAX interactor 1, dimerization protein)
- NDP (norrin cystine knot growth factor NDP)
- NR4A2 (nuclear receptor subfamily 4 group A member 2)
- OSBPL10 (oxysterol binding protein like 10)
- PAPSS2 (3'-phosphoadenosine 5'-phosphosulfate synthase 2)
- PFKP (phosphofructokinase, platelet)
- PID1 (phosphotyrosine interaction domain containing 1)
- PIP5K1B (phosphatidylinositol-4-phosphate 5-kinase type 1 beta)
- PKP2 (plakophilin 2)
- QPCT (glutaminyl-peptide cyclotransferase)
- RAG1 (recombination activating 1)
- RUBCNL (rubicon like autophagy enhancer)
- RUNX3 (RUNX family transcription factor 3)
- SERTAD2 (SERTA domain containing 2)
- SIK1 (salt inducible kinase 1)
- SKIC8 (SKI8 subunit of superkiller complex)
- TCIM (transcriptional and immune response regulator)
- TOP1 (DNA topoisomerase I)
- TPD52 (tumor protein D52)
- TRAF5 (TNF receptor associated factor 5)
- USP6NL (USP6 N-terminal like)
- UST (uronyl 2-sulfotransferase)
- ZNF331 (zinc finger protein 331)

Decreased expression (69):
ELP1, CASP1, SPARC, FAP, PCLAF, DPYD, CENPF, CD163, THBS1, KIF20A, LY6E, BIRC5, DDAH1, TRMT5, PLK1, IFI44, CX3CR1, ENPP2, NDUFB2, STMN1, TACC3, MSMO1, EVI2A, PARP2, HMGB2,
LDLR, TMSB15A, DLK1, TOP2A, HMGCS1, TNFSF10, HOXB6, MAFB, RNF130, RACGAP1, NFIB, IGFBP2, LMNB1, KLRK1, CAPN2, G3BP1, FSTL1, VCAN, FST, PBX1, POSTN, TIMP1, SERPINF1, IFIT1, CENPE,
C2CD5, CCNA2, TTK, LBR, NIBAN1, TACSTD2, NNMT, QDPR, HMMR, SMC4, CCR2, H4C3, INSIG1, SPON2, ASPM, KCTD12, FOLH1, LMO2, MTSS1
